Organism: Homo sapiens
Source: Enrichr library LINCS L1000 Chem Pert
Set type: genes differentially expressed after treatment with a drug or compound
Resource: https://clue.io/

Up-regulated or higher (115):
ACAA2 ADAM17 ADCY9 ADRA1A AGER AGPAT1 AHCYL2 AK2 ANGPT2 ANKRD34C ANXA2P2 AP2B1 APOOL ASAP2 ASS1 ATXN10 BAHCC1 BCKDHB BRD4 C1orf56 CASQ2 CCL18 CCND2 CD55 CLN5
CLOCK COLGALT2 COPE COPS8 COPZ1 CPNE6 CPSF7 CRTC3 CRY2 CTRB2 DICER1 DKFZP434A062 ECPAS ESD F3 GPRASP3 HAX1 HBB HNRNPA3 ID3 ID4 IDH3G IDUA IER3IP1 IGF1R
IGF2R IGFALS IL16 IL22RA1 INPP5B IQCC IQCH ITCH ITGA2B JUN KAT8 KCNA3 KCNMA1 KDM4A KIAA0319L KIF22 LIMCH1 LOC100507009 LOX MAPRE3 MIS18A MPP3 NEMP1 NEU2 NPAS1
NR0B1 NR0B2 NR2E3 NR3C1 NR3C2 NR4A3 NRP1 NSUN6 NTRK2 OPRPN PAH PHC1 PNLIPRP2 PPP2R5D PROM1 PRPF18 PRR16 PTMA PTPN22 PTPRC RGS9 SEC63 SNHG32 TAF4 TAPBPL
TBC1D1 TBX10 TFDP2 TGM2 TM4SF1 TMEM62 TP53AIP1 UCP3 ULK2 WWC2 YIPF1 ZFAND5 ZKSCAN4 ZNF329 ZNF821

Down-regulated or lower (170):
ABCD2, ABCF1, ABLIM1, ACAA1, ACTB, ACVRL1, ADAM11, ADCK2, ADGRG3, ADH5, AGK, AKT3, ALDOC, AMDHD2, ANGPTL2, ANXA5, AOAH, APAF1, AQP4, ARG2, ARHGAP25, ARHGAP32, ARID3B, ARID5B, ARL1,
ARL4D, ARL6IP4, ASB1, ASMT, ATP2A3, ATP2C1, ATP6V1D, ATP8B4, ATP9A, B3GNT1, BABAM2, BACH1, BAD, BASP1, BAZ2A, BBS9, BBX, BIN3-IT1, BSPRY, C3, CALU, CARMIL1, CASP10, CASP3, CAT,
CCDC93, CCN2, CCNT2, CD3G, CD4, CD6, CD86, CDC25B, CDH1, CHD3, CKB, CLEC16A, CNIH1, COPS7A, CREBBP, CROCC, CSH1, CSN3, CSNK2A1, CTRL, CYP27B1, CYP3A7, DAB1, DAP, DAXX,
DEPDC5, DICER1, DMAC2L, DNAJA3, DNAJC4, DNAL4, DNALI1, DSP, EDNRB, EED, EEF1D, EGFR, EGR4, ELK4, EML3, ERAP1, FAM13A, FBRS, FGF6, FGFR2, FKBP4, FN1, FOXC2, FOXH1, FPR3,
GJB1, GK, GMCL1, GNA12, GNPDA1, GOLGA2, GOSR1, GPR161, HADHA, HADHB, HAND2, HDGFL3, HEG1, HEMK1, HFE, HIF1AN, HIKESHI, HLA-C, HLTF, HNRNPDL, HROB, HSPH1, HTATSF1, ICAM1, ICAM3,
IGHM, IPO13, JADE2, JMJD6, KHDC4, KIF14, KLF9, KXD1, LHX1, LIPA, LPGAT1, LYRM1, MELK, METRN, MNAT1, NALF2, NNT, NUP93, OXA1L, PCM1, PHGDH, PLAAT1, POLD4, PSMD2, PSPH,
RAB3GAP1, RFC2, RHOV, RPN1, SESN1, SKIC2, SLC19A4P, SLC25A14, SMNDC1, SORBS3, SPAG7, STAT3, TFDP1, TMCO1, TMEM97, TRMT5, TSR3, USP14, XPNPEP1, ZNF586

Set: CPC013 MCF7 6H-hy-11009-10.0
